# Sunitinib_SW 900

Organism: Homo sapiens
Source: Harmonizome dataset Tahoe Therapeutics Tahoe 100M Perturbation Atlas
Set type: drug perturbation
Association: gene-drug perturbation associations by differential expression of gene following drug perturbation
Measurement: gene expression by RNA-seq

Sunitinib perturbation in SW 900 cell line (Tahoe Therapeutics)

Increased expression (100):
- CYP1B1 (cytochrome P450 family 1 subfamily B member 1)
- NRG1 (neuregulin 1)
- FN1 (fibronectin 1)
- PTGS2 (prostaglandin-endoperoxide synthase 2)
- PTMA (prothymosin alpha)
- HMGA2 (high mobility group AT-hook 2)
- TMSB10 (thymosin beta 10)
- SQSTM1 (sequestosome 1)
- ASPH (aspartate beta-hydroxylase)
- MT2A (metallothionein 2A)
- HLA-B (major histocompatibility complex, class I, B)
- STC2 (stanniocalcin 2)
- FTL (ferritin light chain)
- IFI27 (interferon alpha inducible protein 27)
- TMSB4X (thymosin beta 4 X-linked)
- S100A6 (S100 calcium binding protein A6)
- ITGA1 (integrin subunit alpha 1)
- SYT1 (synaptotagmin 1)
- HIPK2 (homeodomain interacting protein kinase 2)
- B2M (beta-2-microglobulin)
- EXT1 (exostosin glycosyltransferase 1)
- TPT1 (tumor protein, translationally-controlled 1)
- LOC102724023 (glutamine amidotransferase class 1 domain containing 3B)
- VCL (vinculin)
- AKAP12 (A-kinase anchoring protein 12)
- RAI14 (retinoic acid induced 14)
- SOX4 (SRY-box transcription factor 4)
- ACTG1 (actin gamma 1)
- HSP90B1 (heat shock protein 90 beta family member 1)
- AEBP2 (AE binding protein 2)
- VIM (vimentin)
- AHRR (aryl hydrocarbon receptor repressor)
- SFTPA2 (surfactant protein A2)
- ARHGAP35 (Rho GTPase activating protein 35)
- ENO1 (enolase 1)
- PDE4D (phosphodiesterase 4D)
- CANX (calnexin)
- ZFP36L1 (ZFP36 like 1 zinc finger CCCH-type)
- TMEM156 (transmembrane protein 156)
- SCD (stearoyl-CoA desaturase)
- ATP1B1 (ATPase Na+/K+ transporting subunit beta 1)
- NTN4 (netrin 4)
- NUCKS1 (nuclear casein kinase and cyclin dependent kinase substrate 1)
- KCNQ5 (potassium voltage-gated channel subfamily Q member 5)
- RPL31 (ribosomal protein L31)
- LMNA (lamin A/C)
- EFNA5 (ephrin A5)
- FBN1 (fibrillin 1)
- RACK1 (receptor for activated C kinase 1)
- GLIS3 (GLIS family zinc finger 3)
- HERC4 (HECT and RLD domain containing E3 ubiquitin protein ligase 4)
- HSP90AA1 (heat shock protein 90 alpha family class A member 1)
- ENO2 (enolase 2)
- DNAH5 (dynein axonemal heavy chain 5)
- HLA-A (major histocompatibility complex, class I, A)
- PLIN2 (perilipin 2)
- CDH11 (cadherin 11)
- IFI16 (interferon gamma inducible protein 16)
- PLCB1 (phospholipase C beta 1)
- KLHL5 (kelch like family member 5)
- SOS1 (SOS Ras/Rac guanine nucleotide exchange factor 1)
- TBC1D8 (TBC1 domain family member 8)
- HNRNPH1 (heterogeneous nuclear ribonucleoprotein H1)
- RPL37A (ribosomal protein L37a)
- ZBTB20 (zinc finger and BTB domain containing 20)
- TPI1 (triosephosphate isomerase 1)
- ETV1 (ETS variant transcription factor 1)
- SLC35F3 (solute carrier family 35 member F3)
- RPS3 (ribosomal protein S3)
- RPS6 (ribosomal protein S6)
- ERRFI1 (ERBB receptor feedback inhibitor 1)
- IFI6 (interferon alpha inducible protein 6)
- TMED9 (transmembrane p24 trafficking protein 9)
- KCNMA1 (potassium calcium-activated channel subfamily M alpha 1)
- MRPS6 (mitochondrial ribosomal protein S6)
- TNS3 (tensin 3)
- AHNAK (AHNAK nucleoprotein)
- RPL9 (ribosomal protein L9)
- FAM20C (FAM20C golgi associated secretory pathway kinase)
- CD63 (CD63 molecule)
- RPL34 (ribosomal protein L34)
- NRP1 (neuropilin 1)
- RPL35A (ribosomal protein L35a)
- RPS27 (ribosomal protein S27)
- RPL23 (ribosomal protein L23)
- SSH1 (slingshot protein phosphatase 1)
- SLC38A2 (solute carrier family 38 member 2)
- RPS8 (ribosomal protein S8)
- AHNAK2 (AHNAK nucleoprotein 2)
- PALLD (palladin, cytoskeletal associated protein)
- BPTF (bromodomain PHD finger transcription factor)
- RANBP17 (RAN binding protein 17)
- TAS2R14 (taste 2 receptor member 14)
- INTS6 (integrator complex subunit 6)
- H1-0 (H1.0 linker histone)
- BZW1 (basic leucine zipper and W2 domains 1)
- EIF1 (eukaryotic translation initiation factor 1)
- SLC5A3 (solute carrier family 5 member 3)
- SKAP2 (src kinase associated phosphoprotein 2)
- NBEA (neurobeachin)

Decreased expression (100):
FNDC3B, NAMPT, GBE1, CXCL8, RBPJ, RNF145, FTH1, ERO1A, FHIP1A, EPS8, TFG, PTK2, FAM13A, NUP58, NEK7, GPRC5A, SPRED2, POLR2A, HIF1A, ZNF292, SUCO, HELZ, RAB8B, VEGFA, DHX15,
RICTOR, FAT1, FOSL1, MAP3K5, PPFIBP1, CRIM1, KMT2E, XPO1, TENT2, RYBP, BHLHE40, PSMD14, YAP1, SPAG9, EGLN1, ARRDC3, HIVEP2, FOXO3, SOD2, RTN4, ELL2, RIOK3, TSC22D2, PPP1R15B, GLS2,
PSME4, PRPF8, ANXA5, NFKBIA, ETNK1, UBA6, ADAM9, ADAM17, WAC, PCBP2, CCNL1, DHX9, PICALM, PABPC1, MYO1B, YME1L1, RAB18, NFKB1, PPP1CB, ANKRD28, PELI1, TRA2A, WDR43, COG5, USP12,
MNAT1, FOXJ3, KDM6A, PPP3R1, MIDEAS, CNOT4, RUNX1, GOLGA4, ATP13A3, FXR1, USP3, LCORL, CNOT1, WDR45B, ACTR3, MAP4K4, NBAS, MAP3K2, UBE2D3, HILPDA, ABI1, SREK1, MIS18BP1, TFRC, QKI
